Set: EPHB4 knockdown 96h A375
Species: Homo sapiens
Database: Enrichr library L1000 Kinase and GPCR Perturbations
Set type: genes differentially expressed after knockdown, knockout, mutation or overexpression of the named gene
Resource: https://clue.io/

Up-regulated or higher (300):
ABCD2, ABL2, ACOT11, ACTL7B, ADAMTS12, ADAMTS20, ADCY1, ADCY9, ADGRV1, ADORA1, ADRA1A, ADRA2B, AMBRA1, AOC4P, ARHGAP1, ARHGAP35, ARHGEF38, ASIC4, ATP2A2, ATXN3L, AVPR1A, B3GALT5, BTBD18, C14ORF56, C5AR2,
CACNA1B, CAPN11, CAPN5, CBX2, CCT8L2, CDADC1, CDK5R1, CELF3, CHPF2, CHRNA10, CLDN11, CLDN17, CLSPN, CNNM2, CNTN6, COLEC10, CPLANE2, CRHR2, CRYBB2P1, CSF2, CSN1S1, CTAGE1, CTIF, CYLC1, CYP2B6,
CYP2U1, CYSLTR2, DCAF13, DCP1A, DCTN6, DDX42, DENND2A, DGKG, DIAPH2-AS1, DKFZP434C153, DMRT1, DNAAF8, DNAH2, DNAJC4, DNM2, DOCK5, DOCK6, EAPP, EEF2KMT, EFCAB6, EGF, EML2, EPHB1, EPM2A, EPS15L1,
ERCC4, EXOC7, EXOG, F2RL3, FAM106A, FAM186A, FAM215A, FAM86C1P, FASLG, FBXL18, FBXW10B, FETUB, FGF23, FLJ11292, FLJ21369, FOXC2, FRAS1, FRMD1, FRMD4B, G6PC2, GABRA4, GARNL3, GAS8-AS1, GCNT4, GDNF,
GFM1, GJA9, GON4L, GOSR2, GPER1, GPR132, GPR137, GPR45, GPR75, GPR85, GPRC5D, GRIK4, GRIN2C, GRK4, GRM8, GTF2F1, GTPBP10, GYPE, H2AC15, H2AP, H3-4, HCG4, HCN4, HCRT, HECW1,
HEXA-AS1, HRH3, HS3ST3B1, HTR1A, HTR1D, HUWE1, IDUA, IFNA14, IGSF9B, IKBKB, JAK3, KCNK13, KDM4A, KIAA1614, KIAA1654, KIF25-AS1, KIF26B, KIR2DL1, KIR3DL1, KLHL1, KRT34, KRT36, KRT84, KRTAP2-4, LDHAL6B,
LINC00574, LINC01558, LINC02249, LOC100507164, LOC92249, LRRC3, LRRN2, LY6G6E, LYZL6, MAGEB3, MAL, MAMLD1, MAPK4, MAPKAPK2, MAPRE3, MAU2, MCM3AP, MED25, MGC2889, MLLT10, MSH4, MSI1, MTF1, MTMR7, MTNR1B,
MTRF1L, NAG18, NCOA3, NEU3, NEUROD4, NFIC, NFKB2, NGDN, NOVA1, NPY4R, NRG1, NRL, NUFIP1, OR10H3, OR10J1, OR12D3, OR2B2, OR5I1, OR6A2, OR7A10, OR7C1, OR7E24, OSBPL7, OVOL1, P2RX6,
PAK1, PAPOLB, PARD6B, PBOV1, PCDHA2, PCDHB17P, PCDHGA3, PCDHGB6, PCDHGC3, PDHA2, PDPR, PHLPP2, PIP5K1B, PKD2L2, PLA2R1, POFUT2, POM121L2, PPARA, PPBPP2, PPFIA3, PPIEL, PPP4R2, PRO2964, PRPS1L1, PSG11,
PTPRJ, RARS2, RBMXL2, RGS11, RIMS3, RNF17, RNF185, RPS6KA6, SCAND2P, SCN8A, SEMA3D, SERPINA1, SETD2, SHCBP1L, SLC16A8, SLC22A13, SLC25A22, SLC25A30, SLC2A4, SLC35A2, SLC6A5, SNAP25, SOX1, SP2, SPATA31F2P,
SPICE1, SPTBN4, STAM2, STXBP5L, SYCP1, SZT2, TAAR2, TAAR5, TAF5L, TBL1Y, TCP11, TECTA, TEX12, TEX41, TFE3, TIMM8A, TMEM39A, TNFRSF4, TNP2, TRAF6, TRIM10, TRPC5, TSC22D2, TSGA10, TSKS,
TTTY2, UBE2L6, UBQLN3, ULBP1, URB1, VEZT, VHL, WIZ, WNT8B, WRNIP1, WSCD2, XIAP, YJU2, ZFYVE9, ZIC4, ZNF142, ZNF202, ZNF221, ZNF235, ZNF3, ZNF460, ZNF492, ZNF668, ZNF79, ZZEF1

Down-regulated or lower (300):
ELP6, TTC21B, KCNA4, PPP6R3, KCNQ3, ANKZF1, SOX14, ROS1, CRYGC, CDC7, RPL21, RPLP1, HOXA4, SRPX2, SPINT3, LRRC40, GJD2, MGAT5, CCL16, FARS2, MDC1, GCFC2, DUX4L8, RPS18, POLB,
POU3F4, SNX6, SGSM2, LOC100130741, EEF1G, RFC1, PDIA2, ROM1, NR0B2, KCNH1, PAQR4, PTCD3, POU3F1, AKAP10, DISC1, SCTR, AGBL2, DDB2, IKZF4, CSTF1, TLE1, CST8, SFRP5, ZKSCAN3, OR1A1,
CCHCR1, GLRA2, CSNK2A2, LOC400084, ACSM1, NUP85, CLOCK, SVEP1, RPS10, PPIL2, CDKL2, SEC14L3, RPS24, CDC25C, NUDT2, OTUD7B, ZNF451, DUS2, GCNT2, RUNX2, HSF2, RPS16, CNGB1, SSX5, PRKAA2,
SIRT5, LRRC20, CRYBA4, GOLGA2P5, RPS13, LOC100129250, INTS3, RPS29, PHF20, DRD4, MYH13, PRKN, IARS2, PAFAH1B2, CDK2, ETAA1, ABCD3, DLX6, FKBPL, SLC6A6, SCN10A, PDS5A, NTN1, RPL12, CRYBB3,
CAND1, ROR1, KCNAB3, PRKAB1, RPS19, LFNG, PLA2G2E, ADAMTS8, ZNF384, FIRRM, PIDD1, ZCCHC4, EDDM3A, GNPDA1, PRAMEF11, RPS12, FOXA2, KNTC1, TEX15, LOC100131510, IL21, ACSS3, STAMBP, CHAT, GATB,
COPS8, PCDHB11, MED14, AGFG1, ITPA, CRISP1, DNAJB12, PTCD2, BTN2A3P, KCNQ1DN, MTO1, SEMA7A, FMNL1, PADI1, ASIP, CCNB1, LENEP, KCNA2, CPT2, BLVRA, RPL27, ANKRD55, RAB11FIP2, ZNF197, CNTLN,
RPL32, SUPT20H, AKAP6, TTLL1, FSTL4, SLC24A1, TRAP1, ARNT, C1orf159, XYLB, RPS27, CDC23, RBBP9, SLC66A3, NKX6-1, LZTR1, CADM3, HYAL3, RPL4, EDA2R, MTNAP1, NSD3, RPS4X, BMP8B, GFRA3,
RPL37, TOP3A, CROCC, OR1D2, PRDM13, OR3A2, PROP1, RPS15A, BUB1, PIGO, CNGB3, NAP1L4, IDH3B, RPS28, OGFOD2, RPL23A, SLC25A17, CYP2A13, NT5M, ATAD5, CRACDL, ZNF613, C11orf16, FOXN1, RPL19,
TRNAU1AP, FAM149B1, ZNF335, LAMA1, MADCAM1, RPLP0, ELAC2, RITA1, NEMP1, ONECUT1, PTCH2, OR10C1, RPL7A, RGSL1, DMC1, CTNNA3, NLRX1, GLMN, PELP1, C22orf46P, PACC1, GLP1R, ZBTB14, RASGRF1, FUBP1,
HAND2, DARS2, RDH16, XRCC6, RPL23, CCT8, SLC2A8, RALGAPA1, CINP, KLHL22, TMEM209, USP19, RAD54B, EPHA5, KLHL29, C10orf95, REG1CP, GPR32, DTNB, UCP3, NDUFA2, GLE1, INKA2, COIL, GEMIN2,
NOX5, CDK5RAP1, DESI1, RPL41, LARP7, NFX1, HNF1B, NPAS1, DGCR5, GBX2, CRYGA, RNF8, GAPVD1, USP22, SNAPC3, RABL6, RPL5, PRDM16, SMIM8, ZNF467, KIR3DX1, KCNC2, LMO1, QPCTL, NECTIN1,
PAPOLG, TRAF2, OPRD1, CACNB4, RPS3A, EEF1A1, TIMELESS, MBL1P, RPS6, CAPN10, TFDP3, LINC01565, HSDL2, GCHFR, IRAK4, STAG2, FBXW2, IRS4, ADAM18, PSMD4, OR1F2P, NR6A1, STX2, UNC93A, CIDEA
